Set: Cerebral Infarction C0007785 mouse GSE63 sample 262
Species: Mus musculus
Database: Enrichr library Disease Perturbations from GEO
Study: GSE63
Set type: genes differentially expressed in disease samples or models against controls
Resource: http://www.ncbi.nlm.nih.gov/geo/

Up-regulated or higher (192):
Egr2, Cd14, Golga7, Prnp, Tpt1, Eef1a2, Ppia, Rsad2, Litaf, Dnajb1, Ptp4a1, Rps24, Dusp1, Inpp4a, Ptma, Trdv2-2, Cxcl1, Hmgcs1, Cycs, Olfm1, Bdnf, Rtn4, Nudcd3, Fth1, Gm9222,
Clic4, Serpine2, Pld2, Tuba1a, Slc25a25, Wsb1, Itm2a, Hsp90aa1, Ldlr, Ppp1r18, Slc25a4, Mt2, Gadd45b, Actg1, Rps10, Bag3, Med22, Gm6570, LOC674800, Cox6c, Cnn3, Elovl1, Stmn1, Gnb1, Ldb2,
Emd, Rps13, Dnaaf10, Ndfip1, Aldoa, Plpp3, Rasl11b, Atf3, Med27, Creb3l1, Sprr2i, Ctnnd1, Erdr1x, Phlda1, Plp1, Hsph1, Hspa1a, Rpl23a, H3f3b, Xbp1, Mmp14, Scd2, Ywhag, Akap12, Rae1,
Srsf2, Stmn4, Hba-a1, Ccl2, Hbegf, GM19330, Zfp36l1, Mpc2, Ckb, Zfp36, Cox6a1, Rbbp7, Rpl14, Ca2, Srsf5, Surf4, Ins1, Gm5643, Ccl3, Polr2l, Plat, Cpe, Atp5c1-ps, Glul, Id1,
Eid1, Ier2, Jund, Acot7, Dstn, Tuba3b, Pls3, Gm7334, Mef2d, Mobp, Clip3, Msmo1, Pja1, Tuba4a, Tpi1, Rpl37, Pgrmc1, Junb, Tyms-ps, Ccn1, Nelfa, Lmna, Fosb, Ier3, Rps15a,
Chgb, Vti1b, Ppid, Hspa5, Ifit1, Ina, Hbb-b1, Rpl21, Fermt2, Actg2, Mapk6, Hmox1, Vsnl1, Hspd1, Ubb, Atp5if1, Emp1, Hba-ps3, Jun, Gadd45g, Socs3, Ftl1-ps2, Atf4, Gm15772, Tspan31,
Stk40, Tff1, Ubqln2, Ppp1r15a, Klf6, Rps11, Sst, Ubc, App, Rgs2, Timm13, Dnaja1, H3c11, Nr4a1, Traf2, Cst3, Fos, Cebpd, Micos10, Sat1, Hspa1b, Hspe1, Scg2, Gatm, Atox1,
Cstb, Ifrd1, Hspa8, Morf4l1, Gpi1, Gypa, Dnm1, Plk3, Ptgds, Egr1, Serinc1, Eif1, Btg2, Rgs16, Dusp6, Id2, Gjb2

Down-regulated or lower (408):
Atxn7l3b, Npdc1, Herc1, Mecp2, Git1, Polr2g, Lancl1, Sppl3, Cdc123, Xpo6, Grb2, Eif3c, Mtpn, Psmb7, Dync1h1, Ubr4, Cbx6, Adarb1, Ank, Psme3, Gabarap, Grin1, Epn1, Bpnt2, Sdhb,
Ptk2b, Avp, Tspyl4, Tef, Atp6v0a1, Tomm70a, Ndufb5, Tnk2, Srp9, Slmap, Cyth2, Ifitm3, Fabp7, Smdt1, Rnasek, Sptan1, Aamp, Foxg1, Rps18-ps6, Sec14l1, Ndufs1, Pdha1, Ahcyl1, Krt12, Bri3, Itm2c,
Atp6v0c, Ap1s1, Plekhb2, Grcc10, Nefl, Ptprs, Klc2, Itpr1, C1qc, Ndufs5, Rnf10, AU040320, Gabarapl1, Ghitm, Abhd8, Palm, Camk2a, Trim37, Gaa, Cacnb3, Trappc3, Nisch, Lamtor1, Spock2, Trpc4ap,
Cbx5, Icam5, Rpl19, Rac1, Syt1, Grik5, Syt11, Rnf220, Mxd4, Nnat, Reep5, Stxbp1, Sparcl1, Maged1, Nptn, Rabac1, Cs, Stub1, Pcp4, Aplnr, Cacna2d3, Rap1gap, Adgrg1, Ptprn, Dbi,
Egln1, Ehmt2, Sparc, Tnpo2, Ndufa6, Unc50, Ndufs2, Tubb2a, Ly6e, Klhl9, Fkbp5, Pld3, Drc5, Hagh, Atp1a2, Cfl1, Calm1, Marchf6, Pnrc2, Ogt, Dpf2, Trappc2l, Cog6, Psd, Ppp3ca,
Lamp1, Prkar1b, Pkm, Prepl, Snap25, Ly6c1, Pcsk2, Txn1, Sesn1, Itm2b, Mprip, 2900097C17RIK, Rab10, Arf3, Ndufa9, Wdr13, Rasgrp1, Suclg1, Nucleolin, Zic1, Arhgef25, Stx12, Serpini1, Thy1, Ttc3,
Pacsin1, Wbp2, Grina, Necap1, Prkaca, Ppp2r1a, Gstp1, 2510022D24Rik, Eif4a3, Ywhab, Hgs, Eif4g3, Ralbp1, Fam171a1, Smad4, Oaz2, Nudt3, Ptov1, Ndufa11, Tpp1, Kcnma1, Fkbp8, Clptm1, Syn2, Pfkm,
Nfe2l1, Klf9, Adgrl1, Wdr6, Psmb6, Alg2, Cpne6, Atp2a2, Eif3g, Rps23, Rps16-ps2, Astn1, Nek7, Retreg2, Pmm1, Pde1b, Rangap1, Gria1, Akap8l, Wbp4, Dctn1, Gria2, Gdf1, Ube2v1, Rnf208,
Hprt1, Fto, Phpt1, Chpf, Pnkd, Esd, Ndufb8, Omt2b, Bmi1, Add1, Uba1, Uchl1, Vamp2, Aatk, Cck, Nsg2, Ppp1cc, Rpl18, Dipk1b, Gps1, Pcdhga10, Rpl13, Pafah1b1, Slc41a1, Trim28,
Atp6v1a, Hpca, Rap1gds1, Mapk8ip3, Prkcb, Ppp3r1, Ptpn9, Slc22a17, Tesk1, Copg1, Sptbn2, Ociad1, Rps2, Tubb3, Atp6v0e2, Abca2, Rhou, Pcsk1n, Arpc2, Wfs1, Ly6h, Sowaha, Tmsb4x, Slc32a1, Aldoc,
Cnih2, Coro2b, D430019H16Rik, Dpp8, Nell2, Cox7a2l, Rnf167, Hint1, Gabbr1, Ncdn, Thra, Ndufv1, Ash1l, Eno1b, Cox7a2, Arf1, Rps3, Tubb4a, Anapc5, Pdxk, Sptbn1, Cplx1, Ankrd46, Cenpb, Pla2g1b,
Prpf8, Pitpnm1, Sez6, Samm50, Serinc3, Brox, Macf1, Ramp1, Ak1, Dennd5a, Hoxd9, Aplp2, Neurod2, Pla2g7, Tubb5, Apbb1, Sf3b6, Maf1, Nfu1, Ttc7b, Slc6a1, Htra1, Cdk5, Uqcrq, Srrt,
Smarcd1, Gm10221, Hsbp1, Rad23b, Imp3, Arhgap35, Zbtb17, Gabrg2, Rpsa-ps10, Tspan7, Fscn1, Jtb, Pura, Selenot, Igsf8, Mrtfa, Anapc4, Map2k4, Fxyd7, Gabrb1, Sez6l, Tpm1, Copa, Adprh, Etnk1,
Psmd7, Pdap1, Cox17, Ank3, Dock9, Schip1, Cox7c, Gatd3a, Syp, Get3, Eef2, Znfx1, Dctn5, Ly6a, Ywhaz, Atxn10, Uqcrh, Ufd1, Acrv1, Lmo7, Gdi1, Angel2, Cic, Ptms, Eno2,
Ndrg4, Extl3, Ap2a1, Prkcg, Adgrb1, Pisd, Camk2b, Pum2, Rere, Nckap1, Gtf2i, Ssr3, Kcnk2, Pip5k1c, Nf2, Atp9a, Sncb, Syt5, Meg3, Ndufb6, Got2, Atp5mk, Rps7, Nsf, Ppp2r5d,
Psma2, Adissp, Rtn1, Arhgap39, Pithd1, Ndufa7, Prkacb, Mlf2, Atp6v1e1, Psmd1, Arl2bp, Rogdi, Pptc7, Vapb, Tspan4, Atn1, Cyfip2, Bmyc, Atp13a2, Atp5po, Cnot1, Prdx5, Penk, Pfn2, Hap1,
Ogdh, Rnf14, Uqcrc1, Pgk1, Mt3, Cadm1, Cdc42se2
